Trametinib_NCI-H596
Homo sapiens, Harmonizome dataset Tahoe Therapeutics Tahoe 100M Perturbation Atlas

Trametinib perturbation in NCI-H596 cell line (Tahoe Therapeutics)

Set type: drug perturbation
Association: gene-drug perturbation associations by differential expression of gene following drug perturbation
Measurement: gene expression by RNA-seq

Increased expression (100):
TXNRD1, TRIO, IGF2, NR3C1, ITPR2, SOD2, HUWE1, WAC, NDRG1, IGFBP5, TENM3, RABGAP1L, KMT2C, MYCBP2, RERE, NEK7, RUNX2, ADAR, ACTG1, ZBTB20, SND1, TTC3, MYOF, ADGRB3, PDE10A,
SMAD3, LOX, ATXN1, ARID4B, DDX3X, SRPK2, IGF1R, PRRC2C, PCBP3, RAD51B, TMEM39A, STC2, COPB1, SQSTM1, BRIP1, FAT1, ATP1B1, NCOA7, SPAG9, WWP2, PRKCSH, YAP1, PALM2AKAP2, KDM5B, CEP350,
ANKRD12, GNAS, PHF21A, UBE2H, PTK2, AKAP13, MEF2A, SPATS2L, NSMCE2, SPATA13, KCNMA1, MNAT1, VMP1, TTC17, PDLIM5, ABL2, MKLN1, PTGS2, EZR, RPS3, QKI, COPA, CSNK1A1, DSCAM, FNDC3B,
MYO1E, PRELID2, BBX, IGFBP3, STAU2, HNRNPU, CYP1B1, ADARB2, FOXP1, NPC1, PRRC2B, LDHA, NUCKS1, NIPBL, MBNL1, TBL1XR1, HIPK2, CTNNA1, P4HB, NFAT5, MAML3, NAP1L4, PCBP2, GNPDA1, ADGRL2

Decreased expression (100):
- GAPDH (glyceraldehyde-3-phosphate dehydrogenase)
- TMSB10 (thymosin beta 10)
- EFNA5 (ephrin A5)
- PTMA (prothymosin alpha)
- FN1 (fibronectin 1)
- TPT1 (tumor protein, translationally-controlled 1)
- GPC6 (glypican 6)
- ASPH (aspartate beta-hydroxylase)
- SLC2A3 (solute carrier family 2 member 3)
- PRKCA (protein kinase C alpha)
- VIM (vimentin)
- CCNI (cyclin I)
- SLC38A2 (solute carrier family 38 member 2)
- MMAB (metabolism of cobalamin associated B)
- MT2A (metallothionein 2A)
- FTL (ferritin light chain)
- RIGI (RNA sensor RIG-I)
- MAML2 (mastermind like transcriptional coactivator 2)
- RPLP1 (ribosomal protein lateral stalk subunit P1)
- PTPRM (protein tyrosine phosphatase receptor type M)
- CD55 (CD55 molecule (Cromer blood group))
- PDE4D (phosphodiesterase 4D)
- VCL (vinculin)
- GOLGA4 (golgin A4)
- NPAS2 (neuronal PAS domain protein 2)
- FNDC3A (fibronectin type III domain containing 3A)
- MCL1 (MCL1 apoptosis regulator, BCL2 family member)
- PSD3 (pleckstrin and Sec7 domain containing 3)
- ERRFI1 (ERBB receptor feedback inhibitor 1)
- CNOT2 (CCR4-NOT transcription complex subunit 2)
- ITGB1 (integrin subunit beta 1)
- CANX (calnexin)
- ROBO2 (roundabout guidance receptor 2)
- ELL2 (elongation factor for RNA polymerase II 2)
- EXT1 (exostosin glycosyltransferase 1)
- HSPA5 (heat shock protein family A (Hsp70) member 5)
- HDLBP (high density lipoprotein binding protein)
- HNRNPA2B1 (heterogeneous nuclear ribonucleoprotein A2/B1)
- UBE2D3 (ubiquitin conjugating enzyme E2 D3)
- HERC4 (HECT and RLD domain containing E3 ubiquitin protein ligase 4)
- FAM13A (family with sequence similarity 13 member A)
- PTPN12 (protein tyrosine phosphatase non-receptor type 12)
- NAP1L1 (nucleosome assembly protein 1 like 1)
- KIF5B (kinesin family member 5B)
- OGA (O-GlcNAcase)
- AKAP12 (A-kinase anchoring protein 12)
- NUFIP2 (nuclear FMR1 interacting protein 2)
- IMMP2L (inner mitochondrial membrane peptidase subunit 2)
- HSP90B1 (heat shock protein 90 beta family member 1)
- PITPNC1 (phosphatidylinositol transfer protein cytoplasmic 1)
- SCD (stearoyl-CoA desaturase)
- SBF2 (SET binding factor 2)
- BTAF1 (B-TFIID TATA-box binding protein associated factor 1)
- RPS6 (ribosomal protein S6)
- SERPINE1 (serpin family E member 1)
- ANXA2 (annexin A2)
- COL5A2 (collagen type V alpha 2 chain)
- DCBLD2 (discoidin, CUB and LCCL domain containing 2)
- RORA (RAR related orphan receptor A)
- SMYD3 (SET and MYND domain containing 3)
- TAS2R14 (taste 2 receptor member 14)
- NABP1 (nucleic acid binding protein 1)
- CTNNB1 (catenin beta 1)
- CNKSR3 (CNKSR family member 3)
- MORF4L2 (mortality factor 4 like 2)
- RICTOR (RPTOR independent companion of MTOR complex 2)
- NAV2 (neuron navigator 2)
- SERPINE2 (serpin family E member 2)
- ZFAND3 (zinc finger AN1-type containing 3)
- B2M (beta-2-microglobulin)
- PKM (pyruvate kinase M1/2)
- RAB1A (RAB1A, member RAS oncogene family)
- RBPJ (recombination signal binding protein for immunoglobulin kappa J region)
- DOCK4 (dedicator of cytokinesis 4)
- CAMKMT (calmodulin-lysine N-methyltransferase)
- ERBIN (erbb2 interacting protein)
- HSP90AA1 (heat shock protein 90 alpha family class A member 1)
- ENO1 (enolase 1)
- NAMPT (nicotinamide phosphoribosyltransferase)
- EIF1 (eukaryotic translation initiation factor 1)
- NKD1 (NKD inhibitor of Wnt signaling pathway 1)
- SEMA3A (semaphorin 3A)
- STC1 (stanniocalcin 1)
- HOOK3 (hook microtubule tethering protein 3)
- MBD5 (methyl-CpG binding domain protein 5)
- LOC102724023 (glutamine amidotransferase class 1 domain containing 3B)
- ROBO1 (roundabout guidance receptor 1)
- CDH13 (cadherin 13)
- ZMYND8 (zinc finger MYND-type containing 8)
- TBC1D22A (TBC1 domain family member 22A)
- ANO6 (anoctamin 6)
- MACF1 (microtubule actin crosslinking factor 1)
- HIVEP2 (HIVEP zinc finger 2)
- RBM25 (RNA binding motif protein 25)
- PLCB1 (phospholipase C beta 1)
- DLG1 (discs large MAGUK scaffold protein 1)
- FTH1 (ferritin heavy chain 1)
- NALF1 (NALCN channel auxiliary factor 1)
- NHSL1 (NHS like 1)
- RPL26 (ribosomal protein L26)
